Gene set: Sulpiride-1000 mg/kg in CMC-Rat-Heart-1d
Species: Rattus norvegicus
Database: Enrichr library DrugMatrix
Set type: genes differentially expressed in rat or human cells and tissues after a compound
Resource: https://ntp.niehs.nih.gov/drugmatrix/

Up-regulated or higher (314):
Aadat, Abcb6, Abra, Acadm, Acads, Acadvl, Acat1, Acta2, Actl6a, Acy1, Adamts1, Adamts9, Adamtsl4, Akr1b1, Akr7a3, Alas1, Alox15, Alpk3, Ankrd9, Anxa2, Ap2m1, Aph1a, Apoe, Apoo, Aqp7,
Araf, Arap1, Arf5, Arhgap21, Arid2, Armc10, Armcx3, Atf3, Atp1b1, Atp5mc1, Atp5mc2, Atp5po, Bag3, Baz1b, Bhlhe41, Bola1, Bola3, Brd2, Bsg, Btg2, C1h11orf58, C20h6orf136, Casq1, Cavin2, Cc2d1b,
Ccl2, Ccng1, Cd74, Cdv3l1, Cfl1, Chchd3, Cisd3, Clic2, Clpp, Clybl, Coa5, Cops4, Coq10a, Coq7, Cox10, Cox14, Cox6a2, Cox7b, Cox8b, Crem, Cryab, Csrp3, Ctbs, Ctsd, Cuta,
Cyb5b, Cyp4b1, Dcxr, Decr1, Dennd4b, Dio1, Dnajc15, Dnlz, Dus1l, Dusp11, Ehd4, Eif4a1, Eif4e2, Eif4ebp1, Eif5, Emc10, Emc3, Fabp4, Fahd2a, Fam111a, Fam76a, Fbxw5, Fez2, Fgf9, Fh,
Fkbp1a, Fmc1, Fth1, Fuom, Furin, Fxyd2, Gadd45a, Gbe1, Gclc, Gclm, Gnb1, Gpc1, Gpx3, Grpel1, Gstp1, Gstt3, Gtpbp2, Habp4, Hacd1, Hadh, Hadhb, Hao2, Herpud1, Higd1a, Hopx,
Hrc, Hspa8, Hspb6, Hspb8, Idh3g, Ifngr1, Isg20l1, Itga7, Itgb1bp2, Jade1, Jam2, Jtb, Jund, Kcnk2, Kcnt1, Khk, Klf9, Kmt2b, Kmt5c, Lamp1, Lamtor1, Ldhb, Lgals1, Lmcd1, LOC100125365,
LOC690768, Luc7l2, Macrod1, Mag, Map2k5, Med1, Mmp14, Mmrn2, Mrpl14, Mrpl17, Mrpl28, Mrpl42, Mrps25, Myadm, Mybpc3, Mylk3, Mypn, Naxe, Ndufa10l1, Ndufb10, Ndufb7, Ndufs7, Nedd4, Nedd8, Nfe2l1,
Nipsnap1, Nploc4, Nptxr, Npy, Nr3c2, Obscn, Odc1, Ola1, P4hb, Park7, Pcca, Pdk2, Pdk4, Pdlim1, Pdlim3, Penk, Per1, Pfdn1, Phlda3, Phldb1, Phospho1, Pik3ip1, Pitpnb, Pkp2, Plaat3,
Plec, Plpp7, Pmpca, Pola2, Ppp1ca, Ppp1cc, Ppp1r18, Ppp3ca, Ppp3r1, Prdx1, Prdx2, Prkar1a, Psmb10, Psmb3, Psmb7, Psmc2, Psmd11, Psmd12, Psmd6, Psme4, Ptp4a3, Pts, Rac1, Ramp2, Rangrf,
Rapgef5, Rd3l, Resf1, Rexo2, Rnf10, Rpl32, Rpl39, Rpl6, Rps17, Rps3a, Rps6, Rraga, RT1-Da, S100a1, Samm50, Sar1b, Scn1b, Scn4a, Sec31a, Selenow, Serf2, Sert1, Sertad1, Sh3bgr, Shank3,
Slc25a4, Slc2a4, Slc3a1, Slc48a1, Slc4a3, Sln, Smad5, Smim7, Smox, Sparc, Spop, Sptbn1, Srgn, Srsf11, Srsf5, Stard10, Stmn1, Tarbp2, Tceal9, Tcp1, Tff3, Tie1, Timp4, Tle5, Tln1,
Tm9sf2, Tmem127, Tmem134, Tmem14c, Tmem212, Tmem256, Tmem41a, Tmem50a, Tmlhe, Tnfrsf12a, Tnni3, Tob2, Tpt1, Trak1, Trex1, Trim35, Trim63, Tsc22d1, Tspan12, Tuba1b, Txnip, Tyrobp, Ubr4, Ucp2, Unc119,
Uqcc2, Use1, Usp2, Usp5, Vegfb, Vim, Vps25, Vps29, Wbp2, Wnk1, Xirp1, Ybx1, Ywhag, Zfp36l2

Down-regulated or lower (285):
Abhd8, Abi1, Abi3bp, Acot13, Acsl1, Acta1, Actr10, Alas2, Amfr, Anxa5, Arf4, Arfrp1, Arl8b, Asic3, Atad1, Atp5f1a, Atp5f1c, Atp5mc3, Atp5pb, Baat, Bckdk, Bmal1, Bmpr1a, Bpgm, Btbd1,
Btf3, Bzw2, C10h5orf15, C18h18orf32, C1qbp, Ca14, Calm2, Cav1, Cavin1, Cbx5, Ccn2, Ccn3, Ccnd2, Ccni, Cd36, Cd48, Cd63, Cdc42, Cdc5l, Cdkn1a, Churc1, Cidea, Cisd1, Ckm, Clp1,
Clpx, Cltc, Col4a1, Col4a5, Col5a1, Col5a3, Col6a1, Copb2, Cops9, Coq9, Cpt1b, Ctbp1, Ctdsp1, Cul3, Cxxc5, Cycs, Dcn, Ddx27, Ddx6, Dhrs7c, Dlc1, Dnaaf9, Dnaja2, Dnpep, Dock9,
Dram2, Dstn, Dyrk2, Echs1, Eef2, Egln1, Egln3, Eln, Emc2, Eps8, Ergic1, Esd, Fblim1, Fbln5, Fbxl3, Fbxo6, Fermt2, Fhl1, Fhl2, Fitm1, G0s2, Gdi2, Ghdc, Gja1, Gle1,
Glul, Gsta2, Guk1, Gyg1, Gypc, H2az2, Hacd2, Hdac1, Hibadh, Hk1, Hmga2, Hmgn3, Hprt1, Hsbp1, Hspa5, Hspe1, Htra3, Ibsp, Igfbp3, Igfbp5, Immt, Inpp5a, Ip6k1, Irx4, Jun,
Kank1, Katnbl1, Kcnj8, Kcnk3, Kdelr1, Kgd4, Kiaa1191, Klf4, Lamtor3, Larp4b, Ldaf1, Ldha, Ldhal1, Lman1, Lmod2, LOC690109, Loxl1, Lrpprc, Ltbp4, Ltn1, Lum, Marcks, Mcrip2, Mef2a, Mfn2,
Mgat3, Micos10, Miga2, Mims1, Mpc1, Mrfap1, Mrpl11, Mrpl3, Mrpl32, Mrpl41, Mrps16, Mrps5, Mrps7, Mtarc2, Myadml2, Myl3, Nap1l4, Napa, Ndufa3, Ndufa5, Ndufb5, Ndufb8, Nexn, Nnt, Nptn,
Pabir1, Pacc1, Palm2akap2, Pcbp1, Pde4dip, Pecr, Perp, Pfdn5, Pgam1, Pgap6, Pgk1, Pkig, Pklr, Pla2g5, Plaa, Plpp3, Pnrc1, Pole4, Popdc1, Popdc2, Postn, Ppfibp1, Ppif, Ppm1a, Ppp1cb,
Ppp1r3c, Prph, Prr13, Ptpn11, Qki, Rab11b, Rack1, Rad23b, Rbbp7, Rcan2, Rere, Retsat, RGD1561181, Rgs5, Rhot1, Rnase4, Rpl10, Rpl23, Rps10, Rps11, Rps19, Rps8, Rrad, Rtl8a, Scamp4,
Schip1, Scn7a, Sdhb, Sdhd, Selenop, Serpini2, Shmt2, Slain2, Slc38a2, Slc3a2, Slc66a2, Smpd1, Snrnp27, Snw1, Sod1, Sod2, Son, Sorbs1, Sparcl1, Stard7, Sub1, Sulf2, Sypl1, Tacr1, Tafazzin,
Tagln, Tagln2, Tfrc, Tgm2, Timm17a, Timm21, Timm23, Tjap1, Tln2, Tmed9, Tmem204, Tmpo, Tmt1a, Tns1, Trap1, Trappc13, Tsc22d4, Tsen34, Tspan3, Tubb4b, Ube2b, Ube2j2, Ugp2, Uqcrc2, Uqcrh,
Vdac2, Vdac3, Vegfa, Vps51, Vtn, Wsb2, Ybx3, Zbtb7a, Zfp142, Zfp36l1
